CBFbeta_Deficiency_GDS3577_557_mouse_Regulatory T cells
Mus musculus (genes given as human orthologs), Harmonizome dataset GEO Signatures of Differentially Expressed Genes for Gene Perturbations

Study: GDS3577
Link: http://www.ncbi.nlm.nih.gov/geo/query/acc.cgi?acc=GDS3577
Set type: gene perturbation
Association: gene-gene associations by differential expression of gene A following perturbation of gene B
Measurement: gene expression by microarray

Increased expression (235):
AAK1, AARS2, ABRAXAS2, ACE, ACSS2, AFF4, AFG2B, AGAP2, ALAS2, ALX1, ANG, APOBEC2, AQP1, ARHGAP31, ARIH2, ARPC2, B4GALT5, BAIAP2L1, BAP1, BCAS1, BCKDK, BEND3, BORA, C1QA, C1QTNF6,
C3, CA1, CA2, CAPN11, CC2D2A, CCDC160, CCDC57, CD177, CD200R1L, CD22, CD74, CDK5RAP1, CENPH, CEP250, CFAP299, CFAP97, CHAC1, CHI3L1, CIB3, CISD1, CLPS, CNGA1, CNN3, CP, CPM,
CSPG5, CTBP2, CTH, CTSH, DAPL1, DCAF5, DEPDC1, DMBT1, DNM1, DOK7, DRAM1, DSP, DYRK3, EFNA4, EMILIN1, ENTPD2, EPAS1, EPB41L4A, ERICH6B, ERMAP, ERMARD, FAT4, FBXO17, FFAR2, FILIP1,
GAN, GJA1, GLRX5, GPAT4, GPD1, GPR183, GTPBP1, GTSF1L, GZMK, H3C8, HAGHL, HEMGN, HES3, HOPX, HOXC9, ID3, IDH3A, IFI44, IFI44L, IFIT1B, IFIT3, IFITM3, IGSF23, IGSF6, IL4,
IMPDH2, ITGB3, JPH4, JPT2, KBTBD2, KCNF1, KDR, KLF1, KRT76, KRTAP26-1, LAD1, LCN2, LRRC24, LRRC36, LTB4R, LYZ, MAK16, MAST4, MBD1, METTL23, MFAP3L, MGST1, MMP8, MPHOSPH8, MPP7,
MPZL2, MRPS22, MUSTN1, MYO18A, MYO6, NAGPA, NDRG1, NDUFAF4, NECAB3, NEUROD2, NPB, NPC1, NUDT1, NUDT21, NVL, OGA, OLFM2, OLFM4, PCBP2, PDE3B, PDLIM4, PDS5B, PHAX, PHYHIP, PINK1,
PLEKHO1, POU2AF1, PPIP5K1, PSMA8, RAD54B, RALYL, RASAL2, RASIP1, RBM12, RDH12, RECQL4, RFC3, RHAG, RNF25, RNF6, RPL19, RPLP2, RPS10, SACK1E, SCN1B, SEMA3A, SEMA4A, SF3B1, SFRP2, SH3PXD2B,
SH3TC1, SHF, SLC2A9, SLC38A12, SLC43A2, SLC4A1, SLITRK3, SMAD4, SMIM8, SNAP91, SNCA, SNX15, SPACA1, SPO11, SPTA1, SRF, STARD3, STRA8, SYCE1, TBX15, TCEA2, TCHHL1, TCL1A, TDRP, TESK1,
TFDP1, TGM2, THADA, TJP1, TMCC2, TMEM117, TMEM94, TRIM10, TRIM26, TRIM62, TRIM68, TRPC4, TRRAP, TSEN15, TSPOAP1, TTC3, TUBB2A, TUBB2B, UBE3D, VASH2, VWF, WARS1, WBP4, WFDC2, XAF1,
XKRX, ZC2HC1B, ZC3H8, ZCWPW2, ZFX, ZNF146, ZNF236, ZNF583, ZNF764, ZSCAN21

Decreased expression (249):
CHD1L, SCPEP1, AFAP1L1, GPRIN3, ST6GALNAC2, SCN4B, GABARAPL1, ANAPC16, CCDC25, B2M, RTCA, PENK, ACKR2, TRIM6-TRIM34, BAG3, FHL2, APOL2, MAFF, RDH13, PCTP, RUNDC3B, TRIM5, KRAS, ZC3H12C, PRDM2,
RGS16, SLC9B2, PMCH, SPMAP2L, SLC45A1, PDK1, PSMA2, SLC24A2, CORO2A, ZNF526, NRDC, PCDHB14, NEU2, YEATS4, REC8, PFN2, TBC1D2, DDI2, SNN, CXCL10, ITPRIPL2, CGGBP1, A1CF, TENM4, DUSP4,
CNMD, NRP1, SERPINC1, TMBIM1, ENTPD4, LCLAT1, CD83, KDELR3, EIF3C, PIGT, ZNF580, COLGALT1, IFNG, PDCD1LG2, DNAJB13, PITX1, COL4A3, ATF3, CCDC71L, LUC7L, TJP2, MAFB, APH1B, PF4, MAP6,
CTBP1, LCA5, SRC, PTGFR, HSPG2, NICN1, FABP12, ADAMTS6, MBD5, AGMAT, RNF185, TRAF4, LMTK2, FANCM, PCDHB16, TMOD4, SEC61G, IGSF3, GIMAP4, NSUN2, PNMA1, TMEM14C, NSG2, TTC39A, CD99L2,
BCAR3, PCDHB4, TMEM87A, FHOD3, HDAC9, CRISP1, SH2B3, CDC20, RNF13, SCG5, CXCL3, SPAG16, GMEB2, PRSS35, MIF4GD, SH3RF2, PEX1, CXCR4, IRX3, GAB2, TBC1D19, SPON1, MAGED1, PAFAH1B1, TSLIG1,
CHKA, ARHGAP32, QTMAN, GDPD3, CTSW, AREG, FCRL1, RPL23, C2CD4B, PLA2G7, TRIM3, SRFBP1, ARMCX1, PIP5K1B, S1PR4, GGH, BARX2, CCDC122, LDHA, LOC728392, MAN1C1, CHEK1, CCNB1IP1, CRMP1, PYGB,
CCR6, ATP6V0E2, DNAJB12, APPL2, HADHB, RUVBL1, APOBEC3B, IREB2, ISCA1, AP1AR, TNFSF11, MEX3B, PGPEP1L, TGFB3, PPM1D, SSR3, TLCD5, RHOB, LY6E, PLS3, MNS1, CIAPIN1, ATG10, REL, IFRD1,
IGFALS, ATP11C, CD248, AMMECR1, ANKRD66, CLYBL, NANOS1, DUSP14, GOLM1, RWDD3, TGIF1, IFT38, SLC44A4, MAGI1, UBASH3B, ITGAE, REST, ZDHHC23, VDR, TECTB, LY86, DIXDC1, EML6, MUTYH, RNASE4,
CRIPTO, H19, GPR18, ZCCHC17, MTX1, BMP2, CS, TMEM218, DNAH9, ARTN, NDUFB4, IL18RAP, SECTM1, TIAL1, NAGS, MAST3, DUSP12, DTD1, SRP9, FAM43A, H2BW2, LRRC38, FBXO9, CPQ, NXPH1,
TMCO6, HIPK1, PTCD2, TNKS, NFIL3, NR3C2, UBXN1, NPAS4, ST6GALNAC1, NOS3, SHISA9, KLF4, HNRNPH2, EFEMP1, NAP1L3, PARD6B, RAD51C, NUS1, RPL28, ARFGEF3, RECK, CAP1, MAGEH1, ATXN10
